# Clofilium

Organism: Homo sapiens
Source: Enrichr library LINCS L1000 Chem Pert Consensus Sigs
Set type: genes differentially expressed after treatment with a drug or compound
Resource: https://maayanlab.cloud/sigcom-lincs/#/Download

Up-regulated or higher (242):
ABCG1, ABLIM1, ADAMTS5, ADGRF5, ADGRL4, AGR2, AHR, ALDH3B2, ALOX5AP, AMOTL2, ANGPTL2, ANXA6, APEX1, APMAP, ARHGEF2, ASNS, ASS1, ATF4, ATP2A2, ATP9A, BAZ2B, BCL6, BMP7, CADM1, CANT1,
CBLB, CCDC92, CCR1, CD14, CD163, CD1E, CD302, CD36, CD93, CDC25B, CDC42BPA, CDK5RAP3, CHAC1, CHI3L1, CHKA, CLEC2B, CLU, COL6A3, COPA, COPS7A, CPD, CREB3L2, CREB5, CRK, CSF1,
CST7, CX3CL1, CXCL5, DCLK1, DDIT3, DDIT4, DEPP1, DLC1, DMTF1, DNAJC12, DOCK9, EFNA1, EHBP1, EIF3A, EIF4EBP1, ELF5, ENPP2, ERBB3, ESR1, EXT1, F2RL1, FIS1, FKBP11, FKBP2, FMO3,
FMOD, FNDC3B, FOXO3, FRY, FST, FZD10, GALNT6, GANAB, GAS2, GLUL, GPM6A, GRB14, GREB1, GRIA2, GSTA1, GTPBP8, HIP1, HK2, HMOX1, HNRNPA1, HSPA6, HUWE1, IGFBP1, IGFBP4, IL17RA,
INHBB, INSM1, KAZN, KDM7A, KLF9, KRT19, L1CAM, LAMA5, LGALS8, LIF, LRRC37A3, LUC7L3, LUM, LYST, MAP7, MAST4, MBP, MCTP1, MED1, MED13, METTL17, MGAM, MKNK1, MLPH, MMP7,
MTUS1, MYC, MYH9, MYO5C, MYRF, NAV2, NDP, NFKBIA, NKG7, NMNAT2, NPEPL1, NPIPA1, NPTX2, NRCAM, NRIP1, NRP1, NUPR1, OGT, OLFML2A, P4HTM, PAFAH1B1, PAN2, PBX1, PCK2, PCSK6,
PDGFRA, PDLIM5, PDZD2, PDZK1, PDZRN3, PEG10, PEG3, PHGDH, PJA2, PLAAT3, PLCB1, PODXL, POLG2, PPA1, PPP1R9A, PRPF8, PSAP, PSAT1, PSD3, PTX3, PUM3, PYCR1, QKI, RAP1GAP2, RAPGEF5,
RASSF4, RBM34, RBPJ, RGCC, RPS6KA2, RRBP1, RUFY3, S100P, SCGB2A1, SCGB2A2, SCN3A, SERPINA1, SERPINA3, SERPINA5, SERPINB1, SERPINB4, SETD5, SH3BP4, SHB, SHMT2, SLC11A2, SLC2A10, SLC38A1, SLC38A2, SLC39A14,
SLC3A2, SLC5A6, SLC7A1, SLC7A11, SLC7A5, SLC7A7, SMC1A, SPEN, SPOCK2, ST18, STAR, STC2, SYNJ2, TCIM, TF, TFAM, TFF1, TFF3, THBS2, TLK2, TLR2, TM4SF1, TMPRSS3, TNFAIP2, TNFRSF11B,
TNS3, TOX3, TRIB3, TRIM37, TSC22D1, TSKU, TTN, UGDH, USP13, USP47, VSIG4, VWF, ZFPM2, ZHX2, ZIC1, ZNF22, ZNF224

Down-regulated or lower (248):
VCL, PIP, SCGB1A1, JMJD6, NAT1, HSPA1A, ITGA8, TCL1A, SLC35F2, NDN, ADAM19, CEMIP2, NOS3, CTSV, ITM2C, RRM2, TMT1A, PSCA, MRPL20, NR3C2, FANCI, CNOT4, MALL, SERPINB9, EPHB2,
BRD3OS, GJA1, CLTB, CEACAM5, LRRFIP1, TIGAR, RAP1B, AMIGO2, NCAPD3, KAT2B, REEP1, NARF, UCHL1, TUBB4B, PCP4, IFI6, NT5DC2, HACD2, KDM5D, GOLM1, PXDN, SH3GLB2, VRK1, GLO1, PRKAR2B,
SC5D, SHC1, SELENOT, GDE1, RAD54B, BPIFA1, IFT52, JAG2, GSPT1, RFC5, TRIM32, NFIC, MMP9, COCH, CDH1, BANK1, NCKAP1, STOM, UBAC1, CETN2, POLE3, HOPX, CD83, MRS2, SPOCK1,
IQCK, DDX3Y, CD44, CREM, CKS2, MSMB, LIMS1, KLF10, ADGRL2, SFN, CWH43, CMC2, TPM2, ZNF331, SLC44A4, DES, CORO2A, CSRP1, RPS4Y1, MEIS1, NDNF, EIF1AY, HS3ST2, NTAN1, SIGMAR1,
CNN1, ACTG2, CKB, PHLDA2, CDC42SE1, MGAT2, MAD2L1, UFD1, FOXF1, SEMA3C, E2F2, EZR, ISG15, RBM3, PTDSS1, SCRG1, KANK2, CAST, LGMN, SSBP2, COG7, HLA-DRA, TOR3A, WFDC1, EAF2,
MAST3, GLS, DUSP2, SNRNP25, KRT5, GPD1L, PAX5, ARPC2, RUNX3, CPA4, EBP, TMEM109, ID3, NUSAP1, PSMA2, PPP1R3C, FUCA1, COL11A1, MELK, SCNN1A, MYCBP, RBM38, EIF5A, DLGAP5, MLF1,
ABCC4, DTL, TSPAN3, P2RX5, PTGER3, KLK2, THBS1, PAGE4, NME4, HLA-DQA1, CA2, MAN2B2, GINS2, SNTB2, CYP4B1, CRISP3, ZNF318, MAGEA3, LMO3, S100A7, PEX11A, ARL6IP1, TOB1, PCNA, GSTP1,
CITED2, AKR1B1, PTGER4, JPT1, ANXA1, CCNB1, LDHB, BTG3, FAM162A, PGK1, TXNDC9, TPD52, CSTA, COL4A6, PHTF2, VPREB3, THUMPD1, MXRA7, UBB, NPY, EIF5B, SMS, HSPA8, GHR, KLK3,
CCK, CYP1B1, ATP5PD, PDCD10, UBR7, ISL1, STK10, TUBB2A, STK17A, KRT20, CAV1, SMTN, SMAGP, CPM, FHL1, UPK1B, PDPK1, HMGCS2, GLB1L2, CRYM, SLC15A2, DCTPP1, NBL1, MEIS2, PRKD3,
CD52, TUBB6, PIN1, METTL9, GM2A, PARM1, SLC4A4, EBNA1BP2, VIM, PDLIM7, DNAJB5, OLFM4, ARPC5L, HIGD1A, PRPF4, SYNM, TSPYL5, CH25H, MS4A1, RGS4, UBE2E3, SOAT1, OAT
